Organism: Rattus norvegicus
Source: Enrichr library DrugMatrix
Set type: genes differentially expressed in rat or human cells and tissues after a compound
Resource: https://ntp.niehs.nih.gov/drugmatrix/

Up-regulated or higher (292):
Eif4a1, Hsd17b12, Chkb, Gys2, Acadvl, Lage3, Crat, Acsl4, Sdhb, Mrfap1, Cfl1, Pcbp1, Hadh, Ube2b, Pts, LOC120102456, Enc1, RGD1563521, Atp5pb, Hmox1, Cyp2a2, Rrp7a, Psma1, Gpat4, Mrpl17,
Glod5, Psmd2, Ube2z, Slc27a2, Emc6, Txnip, Abcd3, Hspe1, C1qbp, Stat3, Adsl, Acsl1, Cyp7a1, Map2k1, Adh4, Adh1c, Acat1, Retreg1, Retsat, Sert1, Ephx2, Acadm, Lamp1, Adtrp, Suclg1,
Popdc2, Rpl32, Ccdc86, Rpl29, Rps11, Pecr, Cpt2, Mlycd, Slc25a3, Myo5b, Srm, Eif3g, Psmd4, Rheb, Fabp7, Pex11a, Gadd45a, Apoc1, Tmem205, Vmp1, Cela1, Pfkfb1, Nedd4, Slc4a4, Jagn1,
Decr1, Rack1, Hmgn1, Pdk4, Serpina3n, Stradb, Timm21, Acta2, Pdlim1, RGD1561181, Ttc1, Ndufb11, Pnpla2, Psmd3, Timm8a1, Rps17, Slc25a4, Rab5if, Acox1, Cd36, Napa, LOC679725, Pgrmc2, Sorbs1, Hprt1,
Bri3, Tmbim6, Pxmp4, Gstm1, Rpl6, Akr1a1, Ddx6, Pgam1, Hspa8, Dhrs7, Rad23b, Clpx, Vdac3, Apeh, Ldha, Apoo, Arf4, Tcp1, Vnn1, Tat, Nlgn2, Hmga2, Mrpl30, Lrpprc, Creg1,
Ube2f, Npm1, Eif2s1, Alb, Tmt1a, Tpt1, Slc25a30, Ndufs7, Ppcs, Mrps18b, Lyplal1, Tmem147, Snx3, Rpl10a, Comtd1, Acaa2, Sec11a, Klf9, Cisd3, Ssr2, Kti12, Acsl3, Ciapin1, Tln2, Pabir1,
Atp5po, Cyp2j3, Park7, Ephx1, Timm10b, Taldo1, Atp5f1c, Sar1b, Timm17a, Asns, Acaa1b, Grhpr, Ehhadh, Ldhal1, Dhdds, Uqcrc2, G6pc1, Cpt1a, Ybx1, Epcam, Abhd6, Sars1, Phb2, Itpa, Rdh16,
Rps8, Proc, S100a16, Tm4sf4, Grpel1, Cpt1b, Mrps12, Tmem14c, Herpud1, Nifk, Pccb, Kgd4, Etf1, Rbpms2, Cisd1, Rpl12, Eif4ebp1, UGT1A6, Fcgrt, Tfam, Adi1, Bsg, Hbs1l, Aldh3a2, Myadm,
Ipo7, Aqp7, Timcc, Wdr83os, Dynll2, Sult1e1, Fbxo21, Bach1, Adora3, Vdac2, Cert1, Atp5mc2, Mgll, Mcrip2, Tp53i13, Prdx1, Atp5f1a, Psma4, Degs1, Cox5a, Ucp3, Slc25a33, Slc12a2, Timm23, Gars1,
Cyp17a1, Crot, Acbd6, Ppp2ca, Hadhb, Btf3, Psma6, Cyp3a23-3a1, Mrpl15, Orm1, Paics, Slc3a2, Kcna2, Slc16a1, Rps3a, Csad, Glul, Atp5f1d, Dusp2, Gk, Eef1b2, Cycs, Aig1, Hsd17b2, Clu,
Ndufa3, Nme2, Fkbp1a, Odc1, Pttg1ip, Ncln, Hacl1, SULT1C1, Rraga, Cmbl, Snw1, Atad3a, Ppp1ca, Me1, Cidea, Eci3, Atp6v1c1, Guk1, Rpsa, Banf1, Tprg1l, Pex19, Bzw1, Ifrd1, Tomm22,
Atp5mc3, Zfp354a, Coa5, Fabp1, Tacr1, Smim14, Slc25a20, Rab11b, Nudt7, Gstt3, Cdv3l1, Afg3l2, Dnaja2, Rnps1, Rps19, Sdhd, Cr1l

Down-regulated or lower (308):
Dhtkd1, Tram1, Dpp4, Spp2, Nr0b2, Arhgef19, Fasn, Abcc6, Hnrnpm, Sult1a1, Slc37a4, Gamt, Gucy1b2, Otc, Itih3, Slc22a18, Cpeb4, Pxmp2, Swi5, Fth1, Serping1, Ninj1, Aldh6a1, Mbl1, Alad,
Cavin3, Cpb2, Sod1, Spcs3, Ang, Tent2, Slco2b1, Stt3b, Rnf130, Nt5e, Klkb1, RGD1564906, Baat, Htra1, S100a4, Rps6, Prph, Ndufb10, Vkorc1, Sparc, Ahcy, Apoa5, Trpm7, Sc5d, Cyp4f6,
Prodh1, Ndufa5, Tmem256, Erlin1, Zfand6, Sdc2, Cfi, Khk, Cd302, Slc10a1, Ppa1, Tst, Kdelr2, Chmp5, Cyp2c6, Rcbtb2, Serpini2, C3, Cdo1, Pgrmc1, Nfe2l2, Gnmt, Npc2, Akr1c14, Cdc50a,
Eef2, S100a9, Cyp1a2, Mtarc2, Lyz2, Ghdc, Plbd2, Slc38a3, Tmcc2, Ankrd13c, C9, Cyp3a18, Lipc, Amfr, Pfdn5, Ugp2, F5, Ibsp, Pdia4, Cdh1, Csrp1, Hp, Slco1a1, Itih4, Pmvk,
Sypl1, Gbe1, C4bpa, Mgst1, Ftcd, Serpina3c, Washc3, Dpyd, Abca8a, Tgoln2, Prodh2, Nrep, Sccpdh, Laptm4b, Babam2, Pnp, Shmt2, Lamtor2, Msmo1, Fndc3a, Pnrc1, Hrg, Pemt, Serpina10, LOC685548,
Gck, Serpina11, Plaat3, Cept1, Pacc1, Scp2, Kank1, Apoa2, Rbp1, Alcam, Kmo, A2m, Slc19a2, Atp5mf, RGD1565157, Hsd17b10, Rnase4, Ugt2b15, Arap1, Apcs, Akr7a3, Asgr2, Ccl6, Lrp1, Tmed9,
Cmpk1, Maob, Sult2a1, Dpys, Son, Urah, Dio1, Rab29, Uox, Pah, Manf, Rpl10, Sdf2l1, As3mt, Pitpnb, Prg2, Tars1, Ethe1, Snrnp25, Asic3, Pklr, Slc39a8, Orai1, Psmb3, Dnase1l3,
Acss2, Avpr1a, Kdelr1, Acly, Pdia3, Dcxr, Vegfa, Acy1, Enpp3, Acads, Bkgd, Tmpo, Xpo7, Isca2, Carhsp1, Cxcl12, Tmed7, Cxcl1, Irf1, Ca5a, Papss2, Cyp2c11, Abcb11, Hspa5, Hao2,
Cp, Apoa1, Pdia5, Tmem176a, Gcgr, Pon2, Dgat2, Gc, Ier2, Nit2, Pigr, Cyp2f4, Rnls, Fbp1, Ubl3, Abi1, Tyrobp, Rarres2, Map2k5, Rida, Il33, Comt, Psmb4, C1qc, Ndufv2,
Wbp1l, Cyp51, Sub1, Selenop, Cd14, Bola1, Aadac, Lcat, Cd74, Rbis, C4bpb, Hal, Serpina3m, Gsta3, Haao, Pon1, Nsdhl, Pgap6, Gsta2, Abat, Rab38, Mvd, Creld2, F10, Fetub,
Gne, Osgin1, Tmem223, Anxa1, Acp2, Ostf1, Serpind1, Vtn, Stmn1, Ddc, Srd5a1, Insig2, Prdx4, Zfp36l1, Ivd, Pck1, Enpep, Fcna, Reln, Tsku, Rcl1, HSD3B, Cth, Rpl39, Alas2,
Sod2, Fabp2, Plac8, Myh9, Nudt4, Plg, Apoe, Ddhd1, RGD1565889, Nfib, Wfdc2, Urod, Ppp1r3c, Psmb10, Mgat4b, Mif, Stard10, Fahd2a, Diaph1, Slc25a10, Slc22a1, Ces1e, Upb1, Mpnd, Ca3,
Mpc1, Mrpl16, Stac3, Rpl23, Ebp, P4hb, St3gal6, Cyb5a

Gene list: Nafenopin-338 mg/kg in Corn Oil-Rat-Liver-5d
